Organism: Homo sapiens
Source: Harmonizome dataset Tahoe Therapeutics Tahoe 100M Perturbation Atlas
Set type: drug perturbation
Association: gene-drug perturbation associations by differential expression of gene following drug perturbation
Measurement: gene expression by RNA-seq

Increased expression (100):
- EGFR (epidermal growth factor receptor)
- PDE4D (phosphodiesterase 4D)
- RNF213 (ring finger protein 213)
- PM20D1 (peptidase M20 domain containing 1)
- LIMCH1 (LIM and calponin homology domains 1)
- SMAD3 (SMAD family member 3)
- FAM13A (family with sequence similarity 13 member A)
- GNPDA1 (glucosamine-6-phosphate deaminase 1)
- VOPP1 (VOPP1 WW domain binding protein)
- HOMER1 (homer scaffold protein 1)
- HIVEP2 (HIVEP zinc finger 2)
- MYOF (myoferlin)
- SRRM2 (serine/arginine repetitive matrix 2)
- IGFBP5 (insulin like growth factor binding protein 5)
- FNDC3B (fibronectin type III domain containing 3B)
- EGLN3 (egl-9 family hypoxia inducible factor 3)
- LOC112694756 (uncharaterized LOC112694756)
- RAD51B (RAD51 paralog B)
- NR4A3 (nuclear receptor subfamily 4 group A member 3)
- TBC1D22A (TBC1 domain family member 22A)
- DSCAM (DS cell adhesion molecule)
- NR3C1 (nuclear receptor subfamily 3 group C member 1)
- HSPA8 (heat shock protein family A (Hsp70) member 8)
- IRS2 (insulin receptor substrate 2)
- CCSER1 (coiled-coil serine rich protein 1)
- NR4A1 (nuclear receptor subfamily 4 group A member 1)
- GPRC5A (G protein-coupled receptor class C group 5 member A)
- ELL2 (elongation factor for RNA polymerase II 2)
- ARIH1 (ariadne RBR E3 ubiquitin protein ligase 1)
- AGAP1 (ArfGAP with GTPase domain, ankyrin repeat and PH domain 1)
- RALGAPA2 (Ral GTPase activating protein catalytic subunit alpha 2)
- LRP1B (LDL receptor related protein 1B)
- INTS6 (integrator complex subunit 6)
- ATP1B3 (ATPase Na+/K+ transporting subunit beta 3)
- TUFT1 (tuftelin 1)
- PGK1 (phosphoglycerate kinase 1)
- ARRDC3 (arrestin domain containing 3)
- PRDX1 (peroxiredoxin 1)
- CTBP2 (C-terminal binding protein 2)
- CP (ceruloplasmin)
- FHIP1A (FHF complex subunit HOOK interacting protein 1A)
- GULP1 (GULP PTB domain containing engulfment adaptor 1)
- GBE1 (1,4-alpha-glucan branching enzyme 1)
- ZNF638 (zinc finger protein 638)
- FOS (Fos proto-oncogene, AP-1 transcription factor subunit)
- ZSWIM6 (zinc finger SWIM-type containing 6)
- JMJD1C (jumonji domain containing 1C)
- ATOSA (atos homolog A)
- PTPRD (protein tyrosine phosphatase receptor type D)
- DOCK5 (dedicator of cytokinesis 5)
- SAMD12 (sterile alpha motif domain containing 12)
- TMTC2 (transmembrane O-mannosyltransferase targeting cadherins 2)
- NCOA3 (nuclear receptor coactivator 3)
- CATSPERB (catsper channel auxiliary subunit beta)
- SLC12A2 (solute carrier family 12 member 2)
- IFI6 (interferon alpha inducible protein 6)
- PPP6R3 (protein phosphatase 6 regulatory subunit 3)
- FNIP1 (folliculin interacting protein 1)
- GPC6 (glypican 6)
- AHR (aryl hydrocarbon receptor)
- LPP (LIM domain containing preferred translocation partner in lipoma)
- ATF3 (activating transcription factor 3)
- CES1 (carboxylesterase 1)
- ERO1A (endoplasmic reticulum oxidoreductase 1 alpha)
- NQO1 (NAD(P)H quinone dehydrogenase 1)
- SLC9D1 (solute carrier family 9 member D1)
- DSPP (dentin sialophosphoprotein)
- KIAA1217 (KIAA1217)
- ANO6 (anoctamin 6)
- OAS3 (2'-5'-oligoadenylate synthetase 3)
- NOL3 (nucleolar protein 3)
- CAMTA1 (calmodulin binding transcription activator 1)
- MAP7 (microtubule associated protein 7)
- ANKRD10 (ankyrin repeat domain 10)
- SLCO4A1 (solute carrier organic anion transporter family member 4A1)
- TRAPPC9 (trafficking protein particle complex subunit 9)
- PIK3R3 (phosphoinositide-3-kinase regulatory subunit 3)
- AFF1 (ALF transcription elongation factor 1)
- EPAS1 (endothelial PAS domain protein 1)
- NAALADL2 (N-acetylated alpha-linked acidic dipeptidase like 2)
- CABLES1 (Cdk5 and Abl enzyme substrate 1)
- SLC5A3 (solute carrier family 5 member 3)
- AKR1C1 (aldo-keto reductase family 1 member C1)
- ARHGEF38 (Rho guanine nucleotide exchange factor 38)
- SP100 (SP100 nuclear body protein)
- RERE (arginine-glutamic acid dipeptide repeats)
- DNASE1 (deoxyribonuclease 1)
- GRB10 (growth factor receptor bound protein 10)
- TMEM45B (transmembrane protein 45B)
- SOD2 (superoxide dismutase 2)
- MGAT5 (alpha-1,6-mannosylglycoprotein 6-beta-N-acetylglucosaminyltransferase)
- GOLGB1 (golgin B1)
- UGDH (UDP-glucose 6-dehydrogenase)
- CEACAM5 (CEA cell adhesion molecule 5)
- CYP24A1 (cytochrome P450 family 24 subfamily A member 1)
- HDLBP (high density lipoprotein binding protein)
- EEF1A1 (eukaryotic translation elongation factor 1 alpha 1)
- TC2N (tandem C2 domains, nuclear)
- ADAR (adenosine deaminase RNA specific)
- ADGRV1 (adhesion G protein-coupled receptor V1)

Decreased expression (100):
MT2A, TMSB10, LAMC2, STC1, LAMA4, CXCL8, SEC61G, RPLP1, TXNRD1, PTMA, ITGB1, S100A10, THSD4, GAPDH, CALM1, OSMR, MKI67, PHLDA1, CAV1, RPS24, MYL12A, ACTG1, MT1X, KRT18, CDCP1,
PRRC2C, SRGAP1, TPT1, LAMB3, IER3, RPL34, CEACAM6, HMGA1, RPL35A, RPLP0, HSP90B1, ITGA2, RPS6, AREG, S100A11, POTEF, PHLDB2, HSP90AA1, PITPNC1, SLC38A1, RPS25, PABPC1, SCEL, PKM, RPS3,
S100A6, MAP3K20, S100A9, ARPC2, GSK3B, TES, TPM4, PTPN12, AKAP12, CSTB, RPL12, BTG1, LRRFIP1, SERPINB1, YWHAB, BLZF1, RPS19, LDHA, LANCL2, HSPA5, NUCKS1, COXFA4L3, RTN4, RPL17-C18orf32, RPS8,
CCNI, CCND1, RPS21, PFN1, RABGEF1, WASF2, PTGS2, RBM25, FBXO11, MYL12B, RPL8, BMAL2, FOSL1, MCTP1, RAB27B, ARPC1B, TOP1, ACTR2, EIF1, LMO7, FERMT1, ABL2, RPL7, RPL5, ATF4

Gene set: palbociclib_NCI-H1573
palbociclib perturbation in NCI-H1573 cell line (Tahoe Therapeutics)
